Gene set: CRCGN011_HEPG2_24H:I22
Species: Homo sapiens
Database: Harmonizome dataset Carcinogenome Chemical Perturbation Carcinogenicity Signatures
Description: sulforaphane 2.5 um perturbation at 24 h in HEPG2 (Carcinogenome)
Set type: small molecule perturbation
Association: gene-small molecule perturbation associations by differential expression of gene following small molecule perturbation
Measurement: gene expression by L1000 assay

Increased expression (32):
CXCL2 TREM1 HERC6 MYLK INPP4B PEX11A AMDHD2 TXNRD1 ABHD6 UGDH MAPKAPK5 MAP7 TLR4 JADE2 ATP11B PIH1D1 SIRT3 KEAP1 ABHD4 ABCB6 FAH CTSL LCN2 ADAT1 ICAM1
MEST ITGAE DPH2 MYC TRIM28 PADI2 SMAD3

Decreased expression (16):
TLCD3A, THAP11, CNDP2, VAT1, CCNB2, TARBP1, EIF5, DNM1L, LOC124907782, PLEKHJ1, TBC1D31, OXA1L, CDC25B, DDIT4, SLC6A8, BPHL
